Organism: Homo sapiens
Source: Enrichr library LINCS L1000 Chem Pert Consensus Sigs
Set type: genes differentially expressed after treatment with a drug or compound
Resource: https://maayanlab.cloud/sigcom-lincs/#/Download

Up-regulated or higher (243):
IER2, SERPINB2, S100B, MELK, FJX1, TSEN2, BIRC5, EXT1, MT2A, CDCA3, RCAN2, SLC5A6, F3, CCL5, CORO1A, RTL8C, AFP, ENO2, TBCB, CKB, SUPV3L1, TRIP13, CHL1, IL7R, PLTP,
RTN1, JUN, L1CAM, KLHL9, PCOLCE2, TUBB3, LAPTM4B, SLC25A13, STAP1, IL4R, DUSP5, PRKCA, NEK2, DNM3, CCL2, MCM10, CDC42BPB, MGAM, SLC39A4, KRT19, ANK2, MALL, PLEKHJ1, SERPINE2, RGS4,
NR1H2, MAN1C1, EREG, MRPL15, PARP2, MCM4, TUBB4B, BUB1, APLP1, MUC16, MCM2, NMNAT2, ARMC8, FAIM, SDC1, MX2, SST, MT1G, NUP205, LRRC15, MT1F, ST3GAL6, PLAT, BOP1, PTTG1,
AUTS2, NETO2, SPRY2, SI, SPTAN1, KRT18, TOP2A, CCNB2, G3BP1, TBXA2R, FGFR4, ATP1A1, UBE3C, PHACTR1, ELN, ASAP2, VDAC3, PLAC8, RASA1, C3, PRKDC, PLAUR, APOBEC3B, LGALS3BP, MTA1,
TM4SF1, CRIP1, GDI2, PRODH, DEK, PNMA2, FCGBP, KIF4A, FRZB, APOA1, SPRED2, FOXM1, GNLY, TACC3, C1S, NET1, GRIA2, SCN3A, PIMREG, GFPT2, PUF60, CDKN3, TEAD4, SCGB2A1, TTR,
SPRY4, CRIP2, CAD, INAVA, LMNB2, FOS, ECT2, CHAC1, CSE1L, RRM2, PIP4K2B, PDLIM1, PODXL, UBR7, STMN4, RNASEH2A, HOOK2, PRAME, HBB, MT1M, CCNB1, IL1B, RUSC1, CCNA2, HIPK3,
F12, PSMD10, STXBP2, TPX2, RACGAP1, GPC3, ACOX2, MRPL3, MCM5, NES, KRT7, TNNT1, CLEC11A, DLGAP5, GALNT3, ZWINT, CNR1, MMP1, UBE2C, GPD1L, MT1HL1, DEPP1, LIF, MMD, GADD45B,
HMMR, FOSL1, UAP1, CCL20, MT1E, JPT1, MT1X, SCG5, PTX3, CCNA1, TMEM164, INA, XRCC6, C2CD5, KRT81, CXCL1, CAPRIN2, TRIP10, OAT, CEP55, IDO1, FAM3C, CDK1, RPA2, PFN2,
ZMIZ1, THBD, PLK1, CEP170, AURKB, TK1, DKK1, DUSP6, CNN3, EPCAM, COCH, SF3B3, PLAU, LMNB1, MCM6, NRIP3, PTPRK, GPRC5A, MT1H, AZU1, SCG2, HMGA1, RALB, XK, YWHAE,
SRPX, TKTL1, PKM, CHD7, PLCB3, PDGFRA, CAMK2N1, STUB1, FABP1, CTSG, PEG3, CALR, CDC20, PSRC1, NUP85, CDCA4, AADAC, NAV3

Down-regulated or lower (244):
CYBA, FGFR1, COL4A2, SLC7A5, ELOVL5, QPCT, PLIN2, APOC1, TWIST1, HSD17B6, TMPRSS2, ADAMTS5, HMOX1, ACKR3, CD99, MYH10, SARAF, MMP12, LRRFIP1, CES1, TTC39A, MAOB, CD86, DNAJB9, MMP3,
CRK, CHI3L1, MAP7, FAM117A, NEU1, ZBTB35, NINJ1, PIEZO2, GPC1, GDF15, RPS6KA2, TFF1, TRAF5, FUCA1, ZNF432, SERINC5, ALDH1A2, MYCL, SGK1, ARMCX6, CIRBP, SERF2, RAB9A, CYP1B1, TIPARP,
MSMB, SPOCK1, NR3C1, HSPB8, HLA-B, CAPN6, ISG15, DAPK1, PPM1D, ANXA3, TCF7, SLC3A2, FKBP11, NUPR1, KLF4, ALOX5, CTSD, NME5, PDGFC, RPIA, SLC1A4, CUX1, ESR1, ABAT, KRT17,
MCOLN1, TGFBI, CBFA2T3, ABCC1, GREB1, ARG1, ZNF274, ABCG1, BAG1, FOXO1, HSP90B1, MME, SLC25A46, FKBP5, CD52, USP14, TRAPPC6A, AKR1C3, RWDD1, CSTB, SDC2, SLC1A1, ZNF281, CDKN1A, HOPX,
FBP1, DNAJA3, SESN1, SOX4, TRPS1, TMEM230, TXNIP, RIDA, TFRC, GABARAPL1, LSM5, FYN, MAFB, CPB1, SC5D, HLA-C, ALOX15B, HERPUD1, PLPP3, LEF1, SEMA6A, GAA, LRP4, YPEL5, ALDH1A1,
RAB11FIP1, PGLS, CREM, SDF2L1, KLF5, MAF, SEC63, EGLN3, RBM26, DAB2, PERP, POSTN, APPBP2, STK26, RGCC, GMPR, SPON2, FBXW7, MTF2, LCK, IL20RA, AHNAK, PROM1, TBX3, WIPI1,
SH3BGRL, SCUBE2, RETREG1, UST, EIF4G1, PIEZO1, ADIRF, SLC7A8, SLC38A1, AZGP1, TENT5A, DHCR7, SLC2A1, RBPMS, ID2, TRIM22, CEACAM5, MAP1LC3B, NCF2, NCK1, FCGRT, VAMP1, INSR, HMGCS1, EGR2,
SLC39A6, WSB1, PELI1, FTH1, SYT1, TPD52L1, SCD, RUNX3, BRD4, BMP7, GLUL, FGR, HECA, ZMAT3, ACLY, ARG2, FNBP1, AQP1, INHBB, GCLM, TMEM134, CPE, CD55, SH3BGR, MZB1,
RYBP, PSAP, SLC30A1, PHACTR2, TRIB3, SEC61G, MAPKAPK2, PDZK1, CUX2, NFIL3, INSIG1, SIM2, SHB, GNAI1, TRAM1, ZKSCAN1, RCBTB1, IGFBP5, FIS1, COL15A1, PTGER4, CCL18, CREG1, MSMO1, MPHOSPH8,
CCND3, SAP18, COL1A1, PALLD, SCGB2A2, XBP1, DHCR24, RASGRP1, P4HB, SERTAD2, RMND5A, GAREM1, ABHD4, IGF2R, BAMBI, ADO, CEBPB, SIDT2, TFF3

Set: CGP-37157
